Gene set: LJP006 MCF10A 3H-mitoxantrone-0.12
Species: Homo sapiens
Database: Enrichr library LINCS L1000 Chem Pert
Set type: genes differentially expressed after treatment with a drug or compound
Resource: https://clue.io/

Up-regulated or higher (40):
- ACTA2 (actin alpha 2, smooth muscle)
- ALDH1A1 (aldehyde dehydrogenase 1 family member A1)
- ATF3 (activating transcription factor 3)
- CCND2 (cyclin D2)
- CCNG1 (cyclin G1)
- CD200 (CD200 molecule)
- CD44 (CD44 molecule (IN blood group))
- CDKN1A (cyclin dependent kinase inhibitor 1A)
- CXCL8 (C-X-C motif chemokine ligand 8)
- DKK3 (dickkopf Wnt signaling pathway inhibitor 3)
- DLK1 (delta like non-canonical Notch ligand 1)
- FDXR (ferredoxin reductase)
- FGFR4 (fibroblast growth factor receptor 4)
- GDF15 (growth differentiation factor 15)
- HLA-DQA1 (major histocompatibility complex, class II, DQ alpha 1)
- HSPA8 (heat shock protein family A (Hsp70) member 8)
- ICAM1 (intercellular adhesion molecule 1)
- ITM2A (integral membrane protein 2A)
- LGR5 (leucine rich repeat containing G protein-coupled receptor 5)
- LY75 (lymphocyte antigen 75)
- MAN2B1 (mannosidase alpha class 2B member 1)
- MSX1 (msh homeobox 1)
- NEFL (neurofilament light chain)
- NFKBIA (NFKB inhibitor alpha)
- NOTCH1 (notch receptor 1)
- NRN1 (neuritin 1)
- RPL37A (ribosomal protein L37a)
- RPL38 (ribosomal protein L38)
- RPS27L (ribosomal protein S27 like)
- RRAS2 (RAS related 2)
- SESN1 (sestrin 1)
- SLC2A3 (solute carrier family 2 member 3)
- SNAP23 (synaptosome associated protein 23)
- ST6GALNAC2 (ST6 N-acetylgalactosaminide alpha-2,6-sialyltransferase 2)
- SYNGR3 (synaptogyrin 3)
- TNFSF10 (TNF superfamily member 10)
- TRIM22 (tripartite motif containing 22)
- TUBB6 (tubulin beta 6 class V)
- XPNPEP1 (X-prolyl aminopeptidase 1)
- ZMAT3 (zinc finger matrin-type 3)

Down-regulated or lower (48):
PBX3, TTC3, ATP1B1, PNN, CD24, MYC, TXNIP, MMP19, TBX2, NBPF10, HOXC10, SMAD3, SLC24A3, SPP1, CX3CR1, VCAN, TREM1, STEAP1, DICER1, MCTP1, EXT1, SHB, SRD5A1, RRBP1, TSPYL5,
MAOB, TMPRSS3, CCNF, DDX17, PSRC1, PHLDA1, GOLM1, FN1, ADGRE5, DDR1, H3-3B, BSPRY, IGFBP5, TENT4A, PKN2, ALDH1A3, ZNF395, MEIS1, PLOD2, IMPA2, FADS2, NRIP1, CDCA4
